# LJP006 BT20 24H-WZ-4-145-1.11

Organism: Homo sapiens
Source: Enrichr library LINCS L1000 Chem Pert
Set type: genes differentially expressed after treatment with a drug or compound
Resource: https://clue.io/

Up-regulated or higher (110):
BCL3, VAV3, LCN2, HMGCS1, UBE2L6, PDZK1IP1, KDM3A, MVP, MX2, MTUS1, DHCR24, CYP4B1, ACKR3, XIST, ELF3, PRKCD, TXNIP, IFI44, WFDC2, H2BC5, CXCL14, VTCN1, TMT1A, IFIT1, BEX1,
RPS27L, MDK, MXI1, FOLR1, CFD, TYROBP, PRSS8, FXYD3, STAT6, TFPI, GLUL, TNFSF10, SLC11A2, NFKBIA, RAB31, RTN2, KLHDC2, PPL, RAB5B, FDFT1, CTSL, AQP3, CCNG2, VAMP8, TMEM100,
MPPED2, PDGFD, ARID5B, SULT1A1, LXN, TP53, LMO2, CDH1, SEL1L3, ERBB4, LAMP2, SLC6A14, MUC1, PLAAT4, CEBPA, RAB25, PLD3, RETREG3, RGS5, EFNA1, YPEL5, ZSCAN31, CXADR, SELENOP, TNFSF13,
DEPP1, ABHD4, H2AC6, GRN, GLRX, IDUA, CFB, SEZ6L2, TRAK2, TNNT1, MAGED2, SCPEP1, PSMD10, MECOM, LGALS3BP, EPHX1, ORAI3, MXRA5, GABARAPL1, SCNN1A, COL5A2, CLU, MUC16, NNMT, TRAPPC6A,
TSC22D3, BST2, PERP, DDB2, PYCARD, CAPN1, GAS1, SLPI, CA11, C3

Down-regulated or lower (105):
AEBP1, WSB2, ACTN1, DUSP4, TYMS, GAL, MCM4, TUBB2A, MAK16, AREG, PFKP, MYBL1, ELOVL6, ALDH1A1, CCND1, TLCD3A, CDK4, IGL, SERPINE2, G0S2, SRSF6, SRM, RRM2, CTNNAL1, SDF2L1,
CTPS1, NPM3, SLC35F2, RRAS2, SOX9, GADD45A, FKBP11, GINS2, CDC25A, ODC1, IGHM, HDHD5, KLF4, YWHAE, DBF4, SEPTIN11, CSRP1, AKAP12, AXL, SLC16A1, TUBB3, MCM7, BZW2, COTL1, PRSS23,
DPYSL2, TSPAN4, IER3, NOP56, NOC3L, PRMT1, IGFBP2, POU2AF1, MICAL2, PLAU, MYBL2, TSPYL5, TRIP13, NOP16, MCM10, H4C3, CCN1, FHL1, JUN, RFC2, TUBB4B, MRTO4, SYNE3, LMO4, IGKV1-5,
AMD1, EIF2S3, CD24, DRAP1, NT5E, FOSL1, BOP1, PAWR, ALDH1A2, CAVIN1, FTSJ1, FABP5, PLEK2, RANBP1, CSGALNACT1, SPRY2, TPM1, NPM1, TRAP1, DTL, PRDX4, FYN, RBM3, TIPIN, EGR1,
NETO2, UBE2S, CDC6, SAP30, PPIF
